Organism: Mus musculus
Source: Enrichr library RummaGEO DrugPerturbations 2025
Set type: genes differentially expressed after treatment with a drug or compound
Resource: https://rummageo.com/

Up-regulated or higher (1331):
Aaas Abcb1b Abcc1 Abhd12 Abhd16b Abi3 Ablim2 Abr Ace Ackr3 Acod1 Acot9 Acta2 Actb Actr3 Adam15 Adam8 Adamdec1 Adamts10 Adamts12 Adamts15 Adamts2 Adamts4 Adamts9 Adamtsl2
Adamtsl3 Adap1 Adcy1 Adcy7 Adgre5 Adgrg1 Adm Adora2b Aebp1 Ahnak Ahnak2 Aif1 Aim2 Ajap1 Akap12 Akr1b1 Akt1 Alas2 Aldh18a1 Aldh1a3 Aldh3b1 Alox5 Alox5ap Alpk1 Alyref
Ambp Amz1 Ang Angpt2 Ankrd1 Anks6 Anxa1 Anxa2 Anxa3 Anxa5 Ap1s2 Apaf1 Apbb1ip Apcs Apln Aplp1 Apobec1 Apobr Areg Arfgap3 Arfgef3 Arhgap11a Arhgap15 Arhgap19 Arhgap22
Arhgap25 Arhgap30 Arhgap44 Arhgap45 Arhgap9 Arhgdib Arhgef2 Arhgef28 Arhgef6 Arid3a Arid5a Arl2bp Arl4c Arl6ip5 Armcx2 Armcx3 Armcx4 Arpc1b Arpc3 Arpc4 Arpc5 Arrdc1 Arsi Dok1 Art4 Asf1b
Asns Asprv1 Asz1 Atad2 Atf3 Atf6b Atp10a Atp11a Atp1a3 Atp1a4 Atp6ap1 Atp8b2 Atp8b4 Aurkb Axl B4galt2 B4galt6 Bak1 Basp1 Batf Batf3 Baz1a Bbln Bcam Bcat1
Bcl11a Bcl2 Bcl2l1 Bcl3 Bdkrb2 Bex3 Bgn Bicc1 Bicdl2 Bin2 Bmper Bok Brd3os Bsg Btg2 Btg3 Bub1b C1qa C1qb C1qc C1qtnf5 C3ar1 C5ar1 C6 C8a
C8b Ca13 Cacnb3 Calhm6 Calm3 Calr Calu Camkk1 Capg Capn1 Capns1 Capsl Capza1 Card9 Cass4 Cblc Ccdc120 Ccdc136 Ccdc149 Ccdc80 Ccdc88b Ccl19 Ccl2 Ccl20 Ccl24
Ccn2 Ccn4 Ccn5 Ccna2 Ccr1 Ccr2 Ccr3 Ccrl2 Cd101 Cd109 Cd14 Cd151 Cd200r1 Cd207 Cd244a Cd248 Cd24a Cd300lb Cd300lf Cd302 Cd33 Cd37 Cd44 Cd48 Cd52
Cd53 Cd5l Cd63 Cd68 Cd7 Cd72 Cd93 Cdc42 Cdc42se1 Cdc42se2 Cdc6 Cdca5 Cdca7l Cdh3 Cdh6 Cdk2ap1 Cdk2ap2 Cdkn2d Cdon Cdsn Ceacam16 Cebpd Cenpe Cenpm Cenps
Cep192 Cerk Cfap44 Cfap52 Cfap69 Cfb Cfi Cfl1 Cfp Cftr Cgas Ch25h Chaf1b Chi3l1 Chmp4b Chmp4c Chp2 Chrnb1 Chst11 Chst12 Cib3 Cidea Ciita Ckap4 Ckb
Cks1b Clba1 Clcf1 Cldn14 Cldn4 Cldn6 Cldn7 Clec12a Clec4d Clec4e Clec4f Clec5a Clec7a Clic1 Clmp Clptm1l Clspn Clu Cmklr1 Cmtm7 Cnksr1 Cnn2 Cntln Col12a1 Col1a1
Col1a2 Col3a1 Col4a1 Col4a2 Col4a4 Col4a5 Col5a1 Col5a2 Col6a1 Col6a2 Col6a3 Col6a5 Col8a1 Colgalt1 Coro1a Coro2a Cotl1 Cp Cpne8 Cpxm1 Cpxm2 Creb3 Creb3l1 Creld2 Crip1
Crispld2 Crlf2 Crmp1 Crtap Crybb3 Csf1 Csf1r Csf2rb Csf3 Csf3r Csrp1 Csrp2 Cstb Ctbp2 Cthrc1 Ctnnb1 Ctps1 Ctsd Ctss Cx3cl1 Cx3cr1 Cxadr Cxcl14 Cxcl16 Cxcl9
Cxcr4 Cyb561 Cyba Cybb Cyfip1 Cyfip2 Cygb Cyp1b1 CYP21A2 Cyrib Cysltr1 Cytip Cyth4 Dact3 Dbn1 Dbndd2 Dbnl Dck Dclk1 Dcn Ddit4 Ddn Ddr1 Ddr2 Ddx41
Dexi Hrh2 Dhx58 Diaph3 Dkk3 Dmrt2 Dmxl2 Dnah1 Dnajc10 Dnajc12 Dnajc9 Dock10 Dock11 Dock2 Dok3 Dpp7 Dpt Dpy19l1 Dram1 Dse Dtl Dtx3 Duox2 Duoxa2 Dusp10
Dusp5 Dusp8 Dync2li1 Dynll1 DYNLT2 Dzip3 E2f2 Ecscr Eda2r Edn1 Efemp2 Efna1 Efs Egflam Egr2 Ehbp1l1 Ehd2 Ehd4 Ehf Lbp Eid1 Eif4a1 Eif5a2 Eif6 Elapor1
Elf3 Elf4 Elmo1 Elovl7 Emilin1 Emilin2 Emp1 Emp3 Entpd1 Epcam Epdr1 Epha3 Epn3 Epsti1 Eri1 Erln Ero1a Erp29 Esm1 Evi2a Evi2b Evl Exoc3l4 Ezr F13a1
F2r F2rl1 Faap20 Fabp7 Fam110d Fam111a Fam114a1 Fam163a Fam163b Fam217b Fam25a Far1 Fbln1 Fbln2 Fbn1 Fbn2 Fbxo4 Fcer1g FCGR1A Fchsd1 Fcrl2 Fermt3 Fes Ffar2 Fga
Fgb Fgd2 Fgd3 Fgf23 Fgg Fgl1 Fgl2 Fgr Fhl2 Fhl3 Filip1l Fjx1 Fkbp10 Fkbp11 Flna Flot1 Flrt3 Fmnl1 Fmnl3 Fndc3b Folr2 Fosl1 Fosl2 Foxj1 Foxm1
Foxs1 Fpr1 Frk Frzb Fst Fstl1 Fstl3 Fut4 Fxyd3 Fxyd5 Fyb1 Gal3st1 Galns Galnt10 Galnt18 Galnt6 Gas2l1 Gas6 Gask1b Gbgt1 Gcnt1 Gcsam Gfpt2 Gimap1 Gipc1
Gja1 Gja10 Gjb3 Gla Glipr1 Glipr2 Glis2 Glis3 Gls Gmnn Gnai2 Gnat2 Gng10 Gng11 Gng2 Gngt2 Golm1 Golt1b Gpm6a Gpm6b Gpnmb Gpr132 Gpr15 Gpr153 Gpr176
Gpr35 Gpr65 Gprc5b Gpsm1 Gpx3 Gpx8 Grap2 Grb10 Grk6 Grn Gsdmd Gsn Gtpbp3 H1f1 H1f2 H1f5 H2ac25 H2ac4 H2aj H3-3B H3c1 H3c13 Hacd4 Has1 Havcr2
Hbegf Hcar2 Hck Hcls1 Heatr1 Hebp2 Hesx1 Hilpda Hip1r Hivep3 Hk1 Hk2 Hk3 Hkdc1 HLA-DMA Hltf Hmgb2 Hmgn2 Hmox1 Hnrnph2 Hp Hpgds Hpse Hpx Hs3st1
Hs6st2 Hspa5 Htr2a Htr7 Htra1 Icam1 Icosl Ier3 Ier5 IFI27L2 Ifi30 Ifi35 Ifit2 Ifngr1 Ift122 Ift57 Ift81 Igf2bp1 Igsf6 Ikbip Ikbke Ikzf1 Il10ra Il13ra1 Il17d
Il17ra Il18bp Il1b Il1r1 Il1r2 Il1rn Il21r Il33 Il4ra Il6 Il7 Inava Inhbb Inpp5d Insc Insyn2b Iqgap1 Irag2 Irak3 Irak4 Irf1 Irf5 Irf7 Irf8 Isg15
Isyna1 Itga2 Itga6 Itgam Itgax Itgb2 Itgb7 Itgb8 Itgbl1 Itih3 Itih4 Itm2c Itpripl2 Jag1 Jak2 Jak3 Jam2 Jaml Jpt1 Kcnab2 Kcne3 Kcnj2 Kcnj8 Kcnk13 Kcnt2
Kctd11 KIAA1614 Kif1a Kif23 Kif26b KIF4A Kifc3 Kirrel1 Kit Klhl29 Knstrn Kntc1 Krt17 Krt18 Krt19 Krt8 Krtcap2 Lama2 Lamc2 Laptm5 Lasp1 Lcn2 Lcp2 Ldaf1 Leprotl1
Lfng Lgals3 Lgi2 Lgmn Lhfpl1 Lipt2 Tbx1 Litaf Lix1l Lmo2 Lox Loxl3 Lpcat2 Lpl Lpxn Lrg1 Lrp11 Lrrc25 Lrrc55 Lrrc75a Lrrc9 Lrrn2 Lrtm2 Lsp1 Lst1 Ltb
Ltbp3 Lum Ly6d Ly6e Ly6k Ly75 Ly86 Ly9 Lyl1 Lyn Lynx1 Mafk Maged2 Manba Manf Map2k1 Map3k1 Map3k6 Map3k8 Map3k9 Map4k1 Mapk7 Marchf9 Marcksl1 Marco
Matn2 Mboat1 Mcam Mcemp1 Mcf2l Mcm2 Mcm3 Mcm4 Mcm5 Mcm6 Mcoln3 Mctp1 Mcub Me2 Med28 Mefv Melk Meltf Metrnl Mex3a Mfap4 Mfge8 Mgat4a Mgat5 Mgp
Mical1 Misp Mlec Mlkl Mmp12 Mmp13 Mmp2 Mmp8 Mmp9 Mms22l Mob3a Morf4l2 Mrc2 Mrgprf Ms4a14 Ms4a4a Ms4a7 Msn Msr1 Msrb3 Mtcl1 Mthfd1l Mthfd2 Mtmr11 Mtnr1b
Mustn1 Mvp Mx1 Mxd1 Mybl1 Mycbp2 Myd88 Myh10 Myh13 Myh9 Myl12b Myl6 Myo1f Myo1g Myo5a Myo5c Myof N4bp3 Naaa Nans Napsa Ncam1 Ncf1 Ncf2 Ncf4
Nckap1l Ncs1 Ndc80 Ndrg4 Necap2 Nectin4 Nedd9 Nfam1 Nfkb1 Nfkb2 Nfkbid Nfkbie Nfkbiz Ngf Niban1 Nin Ninj1 Nkx3-1 Nlrp3 Nme5 Nnmt Nos2 Npc2 Npdc1 Cnp
Npy Nr4a3 Nrm Nrros Nsmce1 Nt5c3b Nts Nucb2 Nudt22 Oas3 Ofd1 Olfm1 Olfml3 Olr1 Orai2 Orm1 Osm Osmr Ostn Otulinl Oxct1 P2rx2 P2ry12 P2ry13 P2ry6
P3h3 P4ha1 P4ha2 Padi2 Pafah1b3 Pak3 Pak6 Palm Pamr1 Papss1 Parp14 Parp8 Parvg Pawr Pbdc1 Pcdh7 Pcna Pcolce Pdgfa Pdgfrb Pdia6 Pdk3 Pdlim2 Pdlim4 Pdlim7
Pdp1 Pdpn Pf4 Pfkfb3 Pfkfb4 Pfkl Pfkp Pfn1 Pgm1 Phlda3 Phldb1 Pik3cd Pik3cg Pik3r5 Pilra Pim1 Pip4k2a Pkm Pkmyt1 Pak1 Pla2g15 Pla2g4a Pla2g7 Plac8 Plat
Plaur Plcb2 Plcg2 Pld4 Plek Plekha1 Plekha2 Plekhm3 Plekho1 Plekho2 Plet1 Plod2 Plod3 Plp2 Pls1 Plvap Pmaip1 Pnp Pold4 Polr2g Polr2l Pou6f1 Ppfia4 Ppic Ppl
Ppp1r18 Ppp1r3d Ppp1r9b Ppt1 Mbp Prkar2b Prkcd Procr Pros1 Prpf19 Prrg4 Prss23 Cap1 Prtn3 Prune2 Psat1 Psd2 Psd4 Psma1 Psma4 Psmb10 Psmb8 Psmb9 Psmd8 Pstpip1
Ptafr Ptchd1 Pgf Ptgfrn Ptgir Ptgis Ptgr1 Ptgs1 Ptgs2 Ptk7 Ptpn1 Ptpn13 Ptpn18 Ptpn6 Ptpn7 Ptprc Pmp22 Pycr2 Pygb Qsox1 Rab11fip5 Rab20 Rab27a Rab31 Rab3il1
Rab44 Rab4b Rab7b Rab8b Rac2 Ralgds Rangap1 Rap1gap2 Rars1 Rasal1 Rasal3 Rasgrp1 Rasgrp4 Rassf10 Rassf2 Rbp1 Rcan1 Rcn1 Rcn3 Reep5 Relb Rftn1 Rgs10 Rgs18 Rgs19 Rgs2
Rhbdf1 Rhebl1 Rhob Rhoc Rhoh Rims2 Rinl Ripk3 Rnase4 Rnase6 Rnd1 Rnd3 Rnf114 Rpap3 Rpl10a Rpl41 Rplp0 Rps6ka4 Rrad Rragd Rsad2 Rtp4 Runx1 Ruvbl2 S100a11
S100a4 S100a6 S100a8 S100a9 Sack1b Sack1d Sacs Samd1 Sash3 Sbno2 Scai Scamp2 Scamp5 Scara3 Scara5 Scg5 Sctr Scube3 Sdcbp Sec13 Sec61b Sele Selenof Selenon Sell
Selp Selplg Sema4d Sema6b Sema7a Sla Septin11 Septin2 Serpina10 Serpine1 Serping1 Serpinh1 Serpini1 Sestd1 Aig1 Sfrp1 Sfrp4 Sgce SGO2 Spp1 Sh2b2 Sh2d3c Sh2d4b Sh3bgrl3 Sh3bp2
Sh3kbp1 Sh3pxd2b Shisa4 Shisa5 Sirpa Ska1 Skap2 Slamf7 Slamf9 Slc10a2 Slc10a3 Slc11a1 Slc12a4 Slc13a3 Slc13a5 Slc15a3 Slc16a3 Slc16a6 Slc1a5 Slc26a1 Slc2a1 Slc2a3 Slc2a6 Slc35e4 Slc36a3
Slc37a1 Slc37a2 Slc40a1 Slc41a2 Slc41a3 Slc44a2 Slc4a1 Slc5a1 Slc6a8 Slc75a1 Slc7a4 Slc7a6 Slc7a7 Slc8a1 Slc9a5 Slco3a1 Slpi Smc4 Smco4 Smim22 Smoc2 Smo Smox Smpd3 Snai1 Snca
Snx10 Snx20 Snx5 Soat1 Socs3 Socs5 Sowahc Sox4 Sox9 Sparc Spats2l Spcs1 Spcs2 Spi1 Spink1 Spint1 Spire1 Spryd3 Spsb1 Sptlc2 Src Srgn Srpx Srpx2 Ssbp4
Ssc5d St3gal4 Stap2 Stat3 Stc1 Stc2 Steap1 Steap2 Steap4 Sting1 Stk10 Rp2 Stx11 Sulf1 Supt4a Svep1 Sycp2 Syk Syne4 Syt12 Syt14 Syt8 Tagap Tagln Tagln2
Taldo1 Tank Tap1 Tax1bp3 Tbc1d9 Tbcb Tbrg1 Tceal9 Tcf19 Tcirg1 Tedc1 Tes Tfec Tgfb2 Tgfbi Tgfbr1 Tgfbr2 Tgif1 Tgm1 Tgm2 Thbd Thbs1 Themis2 Tifa Tifab
Timp1 Timp2 Tktl1 Tlr2 Tlr4 Tlr8 Tm4sf4 Tma7 Tmc3 Tmco6 Tmed9 Tmem108 Tmem119 Tmem123 Tmem130 Tmem132a Tmem140 Tmem156 Tmem167 Tmem176a Tmem176b Tmem208 Tmem229b Tmem268 Tmem43
Tmem45a Tmem51 Tmem67 Tmem71 Tmem86a Tmsb10 Tmsb4x Tnc Tnf Tnfaip2 Tnfaip3 Tnfaip8 Tnfaip8l2 Tnfrsf11a Tnfrsf11b Tnfrsf12a Tnfrsf13b Tnfrsf21 Tnfrsf9 Tnip1 Tnip2 Tnrc18 Top2a Tor2a Tor4a
Lcp1 Tpd52 Tpgs1 Tpm3 Tpm4 Tpmt Tpst2 Tpx2 Trak2 Trem1 Treml2 Trex1 Trh Trim35 Trim47 Trim59 Troap Trps1 Trpv2 Tsen54 Tspan13 Tspan3 Tspan4 Tspan5 Tspan6
Tspan8 Tspan9 Tssc4 Ttc39a Tuba1a Tuba1b Tubb3 Tubb4a Tubb6 Tuft1 Twf2 Tyrobp Uba7 Uchl1 Uck2 Uhrf1 Unc5b Unc93b1 Upp1 Usp12 Usp43 Vamp5 Vasp Vav1 Vav3
Vcam1 Vcan Vdr Vill Vim Vmp1 Vps37d Vsig10 Vsig4 Vsir Vtn Wars1 Wdfy4 Wdr1 Wnt10a Wnt7a Wnt7b Wtip Xaf1 Xylt1 Zbtb42 Zbtb7c Zbtb9 Zc3h12a Zc3h7a
Zeb2 ZNF251

Down-regulated or lower (643):
Slc39a9, Plekha8, Atp7b, Sulf2, Nr1i3, Eif5b, Bri3bp, Cnot1, Erlec1, Itpr2, Pabpc1, Brd4, Cpox, Gatad2b, C2cd2l, Fmo1, Iqgap2, Ago1, Plekhg3, Bcorl1, Usp40, Tsc1, Vldlr, Elmod3, Cd300lg,
Cd47, Per1, Ncoa6, Qser1, Fam168a, Inpp4a, Eif4g1, Ptch1, Gabbr2, Slc17a8, Igf2r, Ccdc183, Homer2, Dsg2, Hmbox1, Mcc, Pcdh1, Arid2, Gclm, Slc25a48, Efna5, Hectd4, Brd3, Apob, Agl,
Hadha, Chchd10, Fev, Tcf7l2, Foxk1, Mpc1, Pogz, Arfgef2, Lmbrd2, Ireb2, Atp13a3, Ylpm1, Adck2, Abhd6, Zfhx3, Naa15, Irf2, Ankrd17, Rbfox2, Scnn1a, Ddx6, Cox7a1, Vcpip1, Lrit2, Cdx4,
Cdk18, Mcu, Proser1, Fech, Col18a1, Cdc14b, Trak1, Casp6, Entpd5, Arhgef15, Nr1i2, Gpc4, Aqp4, Fhip2a, Stau1, Plekha6, Tnrc18, Zyg11a, Fbxo31, Npc1, Wdr81, Fnip2, Mafb, Klhl3, Ptprf,
Ecm1, Kdm6b, Sema4g, Bmp10, Tet3, Ttll10, Fgf1, Map2k5, Tcf7l1, Camsap3, Pitpnb, Adipor2, Zbtb44, Dhdh, Rnf10, Mme, Prrc2c, Eri2, Sos2, Kyat3, Rprd2, Ppp2r5a, Sorbs1, Dyrk1b, Ppargc1a,
Corin, Abcc2, Aco2, Lratd2, Ptprb, Jmy, Irs2, Arfgef1, Sptssb, Tro, Hnrnpa3, Gaa, Nampt, D130043K22Rik, Xkr9, Aldh9a1, Helz, Adi1, Hsdl2, Mims1, Bltp3b, Fads1, Dock6, Etfdh, Trp53inp2,
Tmtc2, Hsd17b4, Tns2, Slc22a23, Rgr, Ech1, Rfx4, St3gal5, Adra1d, Slc25a42, Cyb5b, Mn1, Hjurp, Nlrp6, Pcsk6, Nsd3, Zcchc14, Wasl, Fus, Esrrg, Gtf2i, Bicra, Naa50, Ube2h, Atrn,
Dicer1, Ppargc1b, Myrf, Fbxo11, Akap1, Prkce, Rag2, POM121C, Mc3r, Ppp1r15b, Zcchc2, Mroh2a, Tbx3, Zbtb39, Phf1, Abcc6, Foxo1, Tmem245, Pla2g6, Atg2b, Cux2, Pcbp1, Tmem131, Kif1b, Tlcd4,
Plxna2, Lpin2, Alas1, Fbxo21, Tulp4, Vps13c, Ncoa1, Ddah1, Arhgap21, Pdk2, Rreb1, Il15ra, Kcnb1, Fabp1, Prox1, Ackr4, Peli2, Elk4, Tpcn1, Rab14, Ubr2, Tmem106b, Acsf2, Mapt, Prkca,
Rptor, Onecut2, Prrc2b, Fzd4, Gldc, Mical3, Ehhadh, Tmem94, Aldh6a1, Prkaa2, R3hdm2, Srrm1, Bche, Slc60a1, Zzef1, Caln1, Ids, Trrap, Nudt12, Hsd11b1, Hao2, Ranbp10, Sik3, Rnf128, Lgals4,
Eci2, C2cd2, Adh7, Zfp385b, Arhgap42, Tpbgl, Rnf5, Rbp4, Zfhx4, Stambp, Slc25a13, Mamdc2, Cherp, Cobll1, Sfmbt1, Sall1, Lrp4, Slc27a2, Furin, Smarcc2, Cep68, Slc35d1, Adrb3, Lclat1, Rere,
Hsd17b6, Crebbp, Ppp2r2d, Wwp1, Ubr4, Crat, Nceh1, Bptf, Setd1b, Shroom2, Ctif, Acsm3, Cnot6l, Man1a, Rnf152, Tlr5, Rad54l2, Cluh, Hnrnpul2, Onecut1, Msl2, Smcr8, Or52h1, Nfib, Cdadc1,
Acadm, Ppp1r3e, Serpina6, Agmo, Zdhhc9, Huwe1, Cpeb4, Srgap3, Cpt2, Slco2a1, Kmt2a, Usp32, Parp4, Trpm6, Ncor1, Nfia, Ephx2, Tsc2, Ccdc152, Pcnx1, Hmgcs2, Vamp2, Tial1, Acox1, Lrp6,
Cipc, Palld, Fam98b, Txnrd2, Clmn, Usp36, Mlxipl, Irs1, Slc25a23, Opa1, Sec24a, Dyrk2, P2ry4, Gid4, Eif4ebp2, Rab9, Nav2, Usp34, Prlr, Zbtb33, Arhgef12, Tgm5, Fmo3, Esr1, Rassf6,
Lmod3, Insr, Pex11a, Baiap2l1, Srr, Ccnk, Foxa1, Thoc5, Fcho2, Angptl4, Acad11, Tom1l2, Rnpepl1, Pcca, Paqr9, Plpp3, Dlst, Sec63, Zfyve26, Ptprt, Retsat, Ca3, Zmiz1, Dennd4a, Nfic,
Sipa1l1, Nfix, Nf1, Stard4, Mtfp1, Hsd17b11, Bcl2l13, Wfdc1, Dcun1d4, Trim24, Fitm2, Abcd2, Tmem8b, Alb, Wipf2, Mob3b, Mccc1, KIAA1549L, Gphn, Tnrc6b, Vma21, Mfsd2a, Nr2f2, Hnf4a, Ahcyl1,
Creg1, Ube3b, Lrit1, Dock5, Card6, Smap2, Tram2, Cdh18, A1cf, Agpat3, Fign, Pcp4l1, Prkar2a, Fmo5, Vps13d, Tlk1, Tns1, Tenm3, Fmo2, Slc23a2, Ptprd, Wwc1, Nnt, Ppp1r3g, Pcbp2,
Kmt2c, Iqsec1, Znrf3, Slc16a2, Mavs, Slc25a32, Hykk, Nfatc3, Acat1, Mgll, Tmem63b, Fgd6, Abcg8, Foxp2, Atxn2, Vnn1, KIAA0040, Eci1, Cnst, Mtor, Ep300, Ehmt1, Edc3, Xylb, Ppp2r2a,
Atp23, Aff1, Mgam, Ampd1, Bach2, Fyco1, Atf7, Sox5, Trim25, Fitm1, Ca1, Etfa, Srcap, Acsm5, Dmgdh, Zfp106, Tgfbrap1, Ubr3, Smoc1, Scaf4, Phlpp1, Ccbe1, Dnase1l3, Anpep, Ltbp4,
Nfx1, Pdpr, Grpel2, Gypc, Cdc73, Miga2, Npr3, Sik2, Zfp652, Acaa1a, Zfhx2, Ulk1, Tymp, Cpeb3, Mfn2, Epas1, Hlf, Decr1, Acvr1, Kmt2b, Kmt2d, Slc12a7, Baz2a, Larp1, Pced1b, Snrk, Mtmr9,
Pnldc1, Lpcat3, Calml3, Prkag2, Pbx1, Gse1, Sec22c, Cyp46a1, Ece1, Gpx5, Fzd8, Aldh5a1, Hadh, Eif4g2, Vipr1, Hipk2, Klhdc3, Bcl7a, Ogdh, Kat6a, Rbm47, Nr6a1, Wipf3, Prr12, Ptgr3,
Ppp2r5e, Slc16a7, Thrb, Sf1, Chrna2, Adtrp, Bace1, Ep400, Itprid2, Rnf43, Akr1d1, Arhgap35, Tomm40l, Hipk1, Dpys, Reep3, Sel1l, Sgms2, Dvl3, Dnmbp, Kcnab2, Bicral, Epg5, Spen, Pclo,
Nr3c2, Wdfy3, Rbpms2, Plbd2, Lonp2, Zfp318, Abcd3, Kcnn2, Usf3, Lpp, Sos1, Fn1, Ido2, Nup214, Nr1d1, Mbd6, Psd3, Ndst1, Wdtc1, Rbm33, Sipa1l2, Taok3, Deptor, Zbtb20, Ttc7,
Kmt2e, ZNF395, Mospd3, Tut4, Sh3bgrl2, Brpf3, Npr2, Epha1, Rtp3, Phactr4, Cmip, Yy1, Arid5b, Slc16a5, Arhgef26, Gclc, Prpf8, Fbrs, Zfp609, Rnf24, Ttc17, Papln, Vwa8, Vwce, Acadl,
Polr2a, Reep6, Tbc1d15, Kcnk10, Ppp2r3a, Fam13a, Tbc1d16, Bcl9l, Ppp1r12b, Acot13, Frs2, Fbxl17, Mtus1, Chdh, Pctp, Lrp1, 2900026A02Rik, Farp2, Bahcc1, Ash1l, Acsl1, Actn4, Ube4a, Zfp467, Rab30,
Srrm2, Sec16a, Slc38a7, Unc79, Nhsl3, Fads3, Pitpnm2, Uso1, Mylk, Dlec1, Ctdsp1, Cyp19a1, Tdp2, Arid1a, Klf12, Tmem131l

Set: GSE144443 0 V 1 NICOTINAMIDE MOUSE
Study: GSE144443
